KU-C103676
Homo sapiens, Enrichr library LINCS L1000 Chem Pert Consensus Sigs

Set type: genes differentially expressed after treatment with a drug or compound
Resource: https://maayanlab.cloud/sigcom-lincs/#/Download

Up-regulated or higher (250):
ABCC3, ADARB1, ADD3, ADGRG6, ADO, AEBP1, ALDH18A1, ALOX5AP, AMIGO2, ANO1, AP1G2, APEX1, AREG, ARHGDIB, ASPH, ASPN, AZU1, BET1, BGN, BICC1, BIK, BST2, BTK, C7, CAMK2N1,
CAST, CCDC28B, CCL22, CCN3, CCNB1, CCND2, CCR7, CD22, CD9, CDA, CDK6, CEACAM6, CEMIP, CIAO3, CILP, CLC, CLEC2B, CLTB, COL10A1, COL14A1, COL4A5, COL4A6, COL5A1, COL5A2, COMP,
CORO1A, CPA3, CPS1, CRISPLD2, CSRP1, CSTA, CTDSPL, CX3CR1, CXCL12, DACT1, DAPK1, DCBLD2, DDX42, DGKD, DHRS2, DKK3, DLD, DNAJB1, DNAJC9, DTX4, EAF2, EGR2, EIF5A, EIF5B, ELANE,
ENOPH1, ERBB2, EREG, ETFA, EXOSC4, EXOSC7, F13A1, F2R, FABP4, FAM3C, FBN1, FBN2, FCER1A, FCGR2B, FDXR, FERMT1, FEZ1, FGG, FHOD1, FLRT2, FN1, FST, FSTL3, FZD2, GALNT10,
GCA, GCNT3, GLS, GNG11, GNL3, GOLGA8A, GPRC5A, GRK5, GSPT2, HAMP, HEPH, HHEX, HLA-DQA1, HMG20B, HMGCS1, HOMER3, HOPX, HOXB6, HOXB7, HOXD1, HTRA1, ID3, IFI44, IFI44L, IFRD2,
IMP3, ISLR, KLK10, LAMB1, LDAH, LMO3, LRRC15, LTBP1, LTBP4, LYL1, MAEA, MAPK13, MARCKSL1, MBOAT7, MCOLN1, MGAT4B, MN1, MNDA, MPO, MRPS12, MRPS27, MX2, MYH10, NGFR, NLRP2,
NOP16, NR2F1, NRGN, NUP85, OAT, ORC5, PALLD, PDE8A, PDGFD, PEG10, PEG3, PF4, PIK3CD, PLAC8, PLCB3, PLCG1, PLK1, PLN, PMM2, PMP2, PON2, PON3, POU2AF1, PPBP, PPIF,
PRKD3, PRODH, PRPF4, PVALB, PXDN, RARRES2, REG1B, RFC5, RGS13, RHOF, RIN2, RNASE2, RNASE3, RPIA, RRP8, RRS1, S100A8, SELL, SEMA3C, SERPINB2, SERPINB5, SFRP4, SGCE, SHB, SIRPA,
SLC12A2, SLC17A9, SMYD3, SNX11, SNX7, SOBP, SORL1, SPARC, SPINK2, SPINT2, SPON1, SREBF1, SRPX, STK39, SUPT16H, SUPV3L1, SYNGR2, TACC3, TBL1X, TCEAL2, TCN1, TEX10, TFAM, TFB2M, TFF2,
TFPI, TFPI2, TGFB2, TGFBI, THBS2, THBS4, TIMM9, TLR4, TMC6, TNFRSF1A, TNFRSF25, TNFSF4, TNIK, TPSAB1, TPSB2, TPST1, TRIM14, TSPAN15, TUBA4A, TWNK, UBE2E3, VCAN, VCL, YTHDF1, ZCCHC24

Down-regulated or lower (245):
ZIC1, CCDC170, ATF3, MPPED2, REEP1, MID1, PPL, DENND1B, FGF2, ZBTB10, SFRP1, KLF4, GULP1, TNFSF10, RSRP1, BAG6, CLDN3, AGTR1, GC, ATP6V1D, TOR1A, ADAMDEC1, STK10, SERPINA3, RNF167,
CHGA, PTPRD, COBL, MT1M, CHI3L1, EMX2, CLEC3B, SECTM1, VEGFA, ENPP2, WIF1, MECOM, CSRP2, DLC1, NR1H3, TARP, MYL6B, F8, EYA2, NEU1, AMACR, PDGFA, ZNF329, DYNLL1, IFITM1,
ANKRD10, CHN2, GCH1, ZNF586, CFB, CSNK2B, DCLK1, CAPG, RELN, SERPINA1, IDO1, SDF4, AQP1, POLI, BSCL2, FXYD3, PDZK1, NUPR1, PTX3, CLU, SLC30A1, MME, CUTA, IRF1, SATB2,
KLF6, VDAC1, ELF5, ABCG2, SERPINI1, PDZRN3, DIRAS2, TNFAIP6, FHL1, POSTN, NKG7, CHPT1, EFHC1, IFI27, NMRK1, DNAJB6, INSM1, TPPP3, ELOB, SERPING1, ADRB2, TLE1, TMEM158, CYCS, TDP2,
GALC, SERPINF1, FLNC, CLCA4, PLPPR4, SIDT2, THBD, ACE2, MT1F, RCAN1, PGC, SORBS2, SOSTDC1, CHI3L2, HTATIP2, FZD6, TPH1, ADIRF, GJA1, MLPH, ACOT13, HMOX1, TMSB15A, SHOX2, CLDN8,
ARL4A, RGS1, ATP2B1, KRT5, FXR1, VPS28, SPRY2, IFITM3, AZGP1, PCK1, GPM6B, RRAS2, RETREG1, OPHN1, GPX7, FBXL12, MMP12, PODXL, TCTA, TENT5C, PRR7, STX1A, MT1E, GYG1, TAC1,
ZNF331, CXADR, EML1, PIR, ENPEP, CNR1, LXN, PDLIM4, DAXX, RCBTB2, TWIST1, HLA-F, LTF, DRC9, SPAG1, CLIC1, TAP1, HSPB8, STC2, RARRES1, CDK2AP1, CXCL2, NLGN4X, CA4, ADAMTS5,
SLC4A4, PLIN2, KRT23, ARHGAP29, TMEM47, RND3, ABCB1, TALDO1, ARHGAP44, MLF1, PSTPIP2, CRYAB, MAB21L1, WEE1, KDM5D, PCOLCE2, BBOF1, ASS1, TSPAN31, PALMD, VLDLR, ID4, NME4, MMP9, DDIT4,
ARPC3, MSMB, STC1, CCDC86, PLPP3, SCGB2A1, SAT1, EXPH5, PBLD, PLA2G2A, CAPNS1, CTH, ASAP2, ADAMTS1, SOX17, SLC22A4, APOLD1, ADGRL4, CDH1, SCD5, KCNJ2, BAG2, PRR16, GPER1, NUCB1,
ZNF165, TGIF1, TSC22D1, S100A2, CDKN2A, CPM, GADD45A, PHF1, ECI1, TNFAIP3, CLGN, GRIA2, FGF13, ADM, SORBS3, DUSP5, CCL4, COCH, DPP4, SMYD2
